# mist1_22510200_pancreas_c57bl6_lof_mouse_gpl6246_gds4341

Organism: Mus musculus (genes given as human orthologs)
Source: Harmonizome dataset GEO Signatures of Differentially Expressed Genes for Transcription Factor Perturbations
Set type: transcription factor perturbation
Association: gene-transcription factor associations by differential expression of gene following perturbation of transcription factor
Measurement: gene expression by microarray

Increased expression (376):
AASS EGF RPS6KB1 SMARCC2 NTAQ1 ASAH2 OSBPL2 GDE1 ATP13A2 GABRA4 CLDN6 BHLHA15 ATP5IF1 PADI2 ERGIC2 DHRS1 COPZ2 GJB1 MOXD1 GC RANBP3L HSD17B13 CS SEC11C RMC1
UBA5 SLC12A2 NUDT22 MIR711 CTRC SULT1C2 ILF2 SYNE4 CABP2 NOX4 CCDC68 RAB3D PYCR2 LZTR1 ZMYND8 AKR1A1 ETNK1 FOXRED2 DOCK7 ALDH7A1 AP3S1 FUOM ERP27 GLP1R PYCR1
UQCRB NUDC FAT3 LIPH ALDH1L2 DDC HDAC10 SLC25A15 VEGFB PLEKHB1 CHP1 SERF2 ENPP1 CLIC6 MIB1 HSF2BP RNU7-1 BCKDK QTRT1 SLC7A6 SUSD2 CLDN9 COX6C UBXN6 TTC7B
GFRA1 FAM91A1 NAT8B SPDEF PLIN3 TMEM120B NDRG2 RAB26 AK3 CELA2A INTS14 ZBTB18 TMEM150A PI4K2B ABCB6 GCDH FRY ABCG5 PPP1R1B UGT2B10 FIGN RPRM HTRA2 VPS53 ASB11
RPL7A PDE8B MIA NIPAL2 GALK1 CDC42EP5 ELL2 SLC24A3 RPL11 PLCD1 TBC1D9B NHERF2 CRYZL1 ARFGEF3 HMGB1 KDM1B RHOQ SERPINI1 GOT1 LAMA5 NALCN ASRGL1 COX4I1 DIXDC1 IFFO2
R3HCC1 ANXA6 CHUK ELMOD2 SLC35D1 PAQR5 CCRL2 NUCB2 EPCAM HYAL3 PLPP5 NDUFB11 VSTM4 RAB25 PLA2G1B GGT1 DOCK4 COG5 PLEKHA1 PNLIP CBLIF SELENOF TRAPPC12 SNHG5 AZGP1
FOXP2 TEX30 GSTM1 KAT2A DYNLL2 C1orf74 ARFGAP3 ODC1 TLCD1 TMEM50B GABPA JMJD8 ACSL5 CYFIP1 COX7A1 ITGA1 SLC46A3 PSME1 TM4SF4 OS9 YIPF6 PROM2 ASB6 SLA2 PDLIM1
CNOT10 TMEM219 SLC9A8 BMP3 UNC5A SYTL1 BCL11A COPE PEG3 ATP5PD CABP1 AGTRAP TTYH1 TEAD2 SOD1 SH2D7 TMEM47 UNC79 IVNS1ABP PIH1D1 ABHD17A TRAM1 RIOK3 INPP5E LEPROTL1
COQ8B RNH1 B3GALNT2 MYO1D BICD1 S100A1 EEF1AKMT3 DTNA C1RL TECR PCMTD1 OXCT1 PPIF SLC40A1 DENND4A ASB8 EXTL1 CGRRF1 SMIM14 DPP7 TSPAN13 APCS SLC35F5 CAPRIN2 CCDC141
DYNLL1 TRIP6 OCLN ALDH1A1 NR1H2 LRBA KIAA1614 ISYNA1 FAM171A1 DUSP22 VSIG2 DOCK1 CHST12 SAR1B CLDN10 KIF1B MPV17L AFM WARS1 CAT EML3 SMARCA1 APIP GSTM2 ELAPOR1
KIF16B SMPDL3A DMXL2 NTN1 TBCCD1 BST2 SNAP29 PIPOX UPF2 SUGP1 TPK1 COX8A IMPA1 CD320 FAM221A ZMYM3 RND2 ARL2 NES CREB3L2 TMEM86A ARHGAP44 NANS LYRM9 ABHD13
ASL GCK AP4B1 IFT20 JMJD6 ARSG POC1B DDX39B CYP7B1 UBE2I AFF1 FXYD6 TES PARP11 FAM234A WDR59 OLA1 GLO1 PRKAG1 NDST1 CRB1 UCHL5 TRABD PLPP3 THOP1
ZNF266 NR1D1 HADH ZKSCAN1 DLAT COA7 TNRC6C SDHA NAA35 PCMTD2 EIF3J AEN OTUD3 TAF1A TSC22D1 NDUFS4 DUSP26 APBA1 SPCS1 GAL SCAP SERP1 REST CMTM7 PSMA6
TMEM63B KCNK6 PGA5 MICOS10 ALDH4A1 NSD3 RUFY1 TMX2 PECR PLS1 GALNT5 HBS1L TIFA HECTD4 PM20D1 AGMO RPL37 MTA3 PAIP2B BRCA1 ANKMY2 ITIH4 LMO4 EHHADH STAG1
QSER1 GLTP TMEM214 TPP2 ATG2B COX6B1 OCRL GAMT TMEM164 MYO5C WWOX COMMD6 PORCN SIDT2 OR8J3 BEX3 IGBP1 NR5A2 PLXNB2 MR1 TRAPPC3 DYDC1 CA4 SPIRE1 UFM1
SNX6

Decreased expression (346):
ALDOA, XTBD1, RPL18, TMEM242, PON3, ZNF442, PDE4DIP, SLC44A3, TDH, TRRAP, SURF1, BLOC1S3, CDIP1, NR4A2, TMC4, ACSF2, SH3BGRL3, RALGAPB, SPRYD7, EIF3K, PROM1, AIG1, CD81, MTA1, RPL27,
SOAT1, WTIP, SNX1, JOSD2, EIF3M, PGAP2, TUBA4A, SH3BGRL2, NLE1, SFXN2, JAK1, SLC18A2, GJB2, TESK1, GTF3C1, NFE2L2, WDR13, ABHD2, RO60, DEK, GTF2I, ACOT13, GSTM4, AIP, INTS4,
AGTPBP1, SFXN1, HID1, AIFM3, FAM81A, CD9, ABCF1, IFNGR2, RNASE4, FAM234B, PRDM15, BCO2, PARM1, VPS33A, LARS1, SANBR, WDR7, NR6A1, CTBP2, MAP4K4, VAMP8, AS3MT, AP2A1, WDR41, LCMT1,
GPRC5C, RXRB, BRCC3, STARD7, ZCCHC8, BBS7, MAGED1, MRTFB, RPL10A, VPS28, SLC31A2, ERO1B, NUDT4, SEC24A, ANKRD24, ERGIC1, RPS4X, CCPG1, INO80D, RNASE1, FUS, GALM, TMEM9, SLC30A1, CAD,
ATG4C, MROH1, NDUFB9, CD3E, ECHDC2, DHRS7, SLC16A5, DAGLA, OGDH, JTB, INTS13, FADS3, PRRG4, VDAC1, TMEM116, EZR, NECAP1, RNF26, SLC38A1, SUCLG1, ADAM10, MCF2L, BAIAP2L1, VEZF1, LDHB,
IDH2, RNF11, CERS4, FTH1, LARGE2, CERS2, MNMIP1, RAB11FIP4, MRPL43, SLC35H1, FGFR1OP2, NIPSNAP3B, CETN3, CD164, NDUFS3, ETF1, PFAS, CDC42BPG, ZNF622, EMP2, NOMO1, ARL10, CSNK1D, TMPRSS2, DTX2,
ANK3, AP4M1, EDEM3, NPHS1, B4GALNT1, DHRS11, RAB24, P2RY14, VIRMA, USP3, PKP4, DNAJC4, MIA2, PLXNA2, AKT2, NUP62CL, PDS5B, ZP3, NONO, AMY2A, SIRT4, PTBP3, TOX4, PAWR, STAMBPL1,
NOTCH1, P2RX4, RAB11B, CD59, FAM187B, SPCS3, POLR1A, VPS35L, PTMA, LTAP1, VPS11, PCCB, MGME1, FAABTP, C9orf152, CDC50B, CSRP1, LPP, ISCU, SAP18, IMPDH1, SLC17A9, NDUFS8, YBX1, DECR1,
NR3C1, URI1, MCRIP1, RNFT1, NENF, NDUFA1, TBC1D23, TAMM41, CXADR, MMP15, IRF2BP2, TSTD3P, EPHA3, CCNJ, COBLL1, COA5, NAALADL2, MTX1, TRIP11, AP3M2, KCMF1, NR2C2, NPM1, ANTKMT, DDX59,
MTHFD2, SPHK1, TRIT1, ABCE1, IFI27L1, RNF123, POGLUT1, COL16A1, KCNK1, ARF3, ALG5, UQCR10, ACACB, CA8, GOLM2, ELMO3, USF1, SLC30A7, STXBP2, PM20D2, UBL5, NADK, PTDSS1, QSOX2, LRRC8B,
OTUB1, PIGQ, FN3K, QPCTL, NFASC, CLPTM1L, ERLIN2, KDELR3, MITF, OSTM1, CYP4V2, KLHL11, LTN1, PLA2G5, IZUMO1, GNG5, WDR72, CAPNS1, BPHL, ADH1A, FLNB, PRDX2, RPS11, KLK3, INPPL1,
TRAK2, TACC2, EHF, NUB1, CEACAM1, ARL6, TLE6, WWP1, SUSD1, DYNC2H1, ASNS, MECOM, SUCLG2, ALDH3A2, FOXO3, ADAMTS9, SLC7A4, RRAGD, AKIP1, NIT1, PHPT1, SDHD, PSMB6, SNRPD2, SMAGP,
TIA1, ABCC1, RPS6KA2, DCTN4, RPS26, NT5C3B, EIF2B2, GPATCH2L, KCNJ15, DPPA3, ME3, ABHD11, IFI30, SNX22, TST, HCFC2, INTS12, DNAJC1, CLDN8, PANK4, NPDC1, AKAP19, ILF3, GPC1, SCAPER,
RPS27L, SLC37A3, FBXO8, VPS13B, H2AZ2, WBP1, SERPINI2, PRSS3, BIN1, LARP4, INTS7, MBOAT7, S100A16, TRAPPC10, EPHA7, UBP1, RPS5, MIR718, RAB27A, TMC7, CCNI

Study: GDS4341
Link: http://www.ncbi.nlm.nih.gov/geo/query/acc.cgi?acc=GDS4341
